CPC019 HEPG2 6H-BRD-K28120860-10.0
Homo sapiens, Enrichr library LINCS L1000 Chem Pert

Set type: genes differentially expressed after treatment with a drug or compound
Resource: https://clue.io/

Up-regulated or higher (72):
- ACSBG1 (acyl-CoA synthetase bubblegum family member 1)
- ADAM17 (ADAM metallopeptidase domain 17)
- AK2 (adenylate kinase 2)
- ANGPTL2 (angiopoietin like 2)
- APEH (acylaminoacyl-peptide hydrolase)
- AQP1 (aquaporin 1 (Colton blood group))
- ARHGAP22 (Rho GTPase activating protein 22)
- ASB4 (ankyrin repeat and SOCS box containing 4)
- ASMTL (acetylserotonin O-methyltransferase like)
- BMP8A (bone morphogenetic protein 8a)
- CA14 (carbonic anhydrase 14)
- CALY (calcyon neuron specific vesicular protein)
- CAPN10 (calpain 10)
- CARMIL1 (capping protein regulator and myosin 1 linker 1)
- CCKAR (cholecystokinin A receptor)
- CCL25 (C-C motif chemokine ligand 25)
- CD6 (CD6 molecule)
- CDK10 (cyclin dependent kinase 10)
- CEP131 (centrosomal protein 131)
- CHERP (calcium homeostasis endoplasmic reticulum protein)
- CHM (CHM Rab escort protein)
- CLEC4M (C-type lectin domain family 4 member M)
- COCH (cochlin)
- CRBN (cereblon)
- CRHR1 (corticotropin releasing hormone receptor 1)
- CTBP1 (C-terminal binding protein 1)
- DDR2 (discoidin domain receptor tyrosine kinase 2)
- DENND1C (DENN domain containing 1C)
- DHX38 (DEAH-box helicase 38)
- DKK3 (dickkopf Wnt signaling pathway inhibitor 3)
- DMP1 (dentin matrix acidic phosphoprotein 1)
- DYRK2 (dual specificity tyrosine phosphorylation regulated kinase 2)
- ECD (ecdysoneless cell cycle regulator)
- ERGIC3 (ERGIC and golgi 3)
- FBXW10B (F-box and WD repeat domain containing 10B)
- FERMT2 (FERM domain containing kindlin 2)
- FUBP1 (far upstream element binding protein 1)
- FXYD7 (FXYD domain containing ion transport regulator 7)
- GK2 (glycerol kinase 2)
- GLP2R (glucagon like peptide 2 receptor)
- GNAT1 (G protein subunit alpha transducin 1)
- GPAA1 (glycosylphosphatidylinositol anchor attachment 1)
- GPR22 (G protein-coupled receptor 22)
- GRM5 (glutamate metabotropic receptor 5)
- HDAC6 (histone deacetylase 6)
- HEMK1 (HemK methyltransferase 1, mitochondrial release factors N(5)-glutamine)
- HIGD1B (HIG1 hypoxia inducible domain family member 1B)
- HOXA2 (homeobox A2)
- HS6ST1 (heparan sulfate 6-O-sulfotransferase 1)
- HSD17B11 (hydroxysteroid 17-beta dehydrogenase 11)
- HTR5A (5-hydroxytryptamine receptor 5A)
- HYAL4 (hyaluronidase 4)
- IFNGR1 (interferon gamma receptor 1)
- JPT2 (Jupiter microtubule associated homolog 2)
- KAT6A (lysine acetyltransferase 6A)
- KIF5C (kinesin family member 5C)
- LAP3 (leucine aminopeptidase 3)
- MAPRE3 (microtubule associated protein RP/EB family member 3)
- NOSIP (nitric oxide synthase interacting protein)
- NR3C1 (nuclear receptor subfamily 3 group C member 1)
- NUSAP1 (nucleolar and spindle associated protein 1)
- OGT (O-linked N-acetylglucosamine (GlcNAc) transferase)
- OXA1L (OXA1L mitochondrial inner membrane insertase)
- PRCP (prolylcarboxypeptidase)
- RAC2 (Rac family small GTPase 2)
- RFC5 (replication factor C subunit 5)
- SLC5A6 (solute carrier family 5 member 6)
- TALDO1 (transaldolase 1)
- TANC2 (tetratricopeptide repeat, ankyrin repeat and coiled-coil containing 2)
- TBC1D1 (TBC1 domain family member 1)
- UTP14A (UTP14A small subunit processome component)
- WASHC3 (WASH complex subunit 3)

Down-regulated or lower (42):
- CNOT8 (CCR4-NOT transcription complex subunit 8)
- PKIG (cAMP-dependent protein kinase inhibitor gamma)
- YWHAQ (tyrosine 3-monooxygenase/tryptophan 5-monooxygenase activation protein theta)
- NRAS (NRAS proto-oncogene, GTPase)
- CNOT3 (CCR4-NOT transcription complex subunit 3)
- HROB (homologous recombination factor with OB-fold)
- ZNF10 (zinc finger protein 10)
- EIF5B (eukaryotic translation initiation factor 5B)
- GOSR2 (golgi SNAP receptor complex member 2)
- MLN (motilin)
- UBR5 (ubiquitin protein ligase E3 component n-recognin 5)
- IFI44L (interferon induced protein 44 like)
- DNAJB12 (DnaJ heat shock protein family (Hsp40) member B12)
- ATP2A3 (ATPase sarcoplasmic/endoplasmic reticulum Ca2+ transporting 3)
- CCDC91 (coiled-coil domain containing 91)
- ATP6V0C (ATPase H+ transporting V0 subunit c)
- DCAF16 (DDB1 and CUL4 associated factor 16)
- TRAPPC13 (trafficking protein particle complex subunit 13)
- FOXG1 (forkhead box G1)
- PRDM14 (PR/SET domain 14)
- RAB11FIP2 (RAB11 family interacting protein 2)
- PSMA7 (proteasome 20S subunit alpha 7)
- PPP1R17 (protein phosphatase 1 regulatory subunit 17)
- ITGA2B (integrin subunit alpha 2b)
- BMAL1 (basic helix-loop-helix ARNT like 1)
- OXCT1 (3-oxoacid CoA-transferase 1)
- FBRS (fibrosin)
- SKIC2 (SKI2 subunit of superkiller complex)
- ATP6V1D (ATPase H+ transporting V1 subunit D)
- CCND3 (cyclin D3)
- CPM (carboxypeptidase M)
- NUP188 (nucleoporin 188)
- EPS15 (epidermal growth factor receptor pathway substrate 15)
- PRKD2 (protein kinase D2)
- ERAL1 (Era like 12S mitochondrial rRNA chaperone 1)
- DECR2 (2,4-dienoyl-CoA reductase 2)
- FN1 (fibronectin 1)
- TJP1 (tight junction protein 1)
- CEBPD (CCAAT enhancer binding protein delta)
- GALNT10 (polypeptide N-acetylgalactosaminyltransferase 10)
- PRUNE1 (prune exopolyphosphatase 1)
- RAB13 (RAB13, member RAS oncogene family)
